Organism: Homo sapiens
Source: Enrichr library L1000 Kinase and GPCR Perturbations
Set type: genes differentially expressed after knockdown, knockout, mutation or overexpression of the named gene
Resource: https://clue.io/

Up-regulated or higher (300):
AAK1, ABO, ADAM18, ADAM8, ADCYAP1R1, AFG2B, AIRE, ALX4, ANGEL2, ANKRD10, ANKRD11, AOC4P, APC, ARHGAP35, ARL4C, ARPC5, ARSD, ASGR1, ATXN10, AVP, AVPR2, BCL2, BMP8B, BRD4, C19orf73,
C1orf35, CACNA1G, CACNG1, CADM3, CALR, CARMIL1, CASP2, CATSPERG, CCDC28B, CCNT2, CD53, CDH22, CDIP1, CDK5RAP1, CDKL3, CDKN2A-AS1, CEBPE, CENPA, CHRNA1, CHRNB3, CLCA2, CLDN14, CNGA1, COG2, CPN1,
CRACDL, CRIP1, CROCC, CROCCP3, CRYBA4, CRYGB, CST8, CSTA, CUL7, CUX2, DAB1, DELEC1, DHX16, DHX57, DKFZP434C153, DLEU1, DNAJA4, DNPH1, DPH5, DTNA, DTX2, DYRK3, EDC3, EDEM1, EIF2B5,
EPYC, ERC2-IT1, ESRRB, ETAA1, ETV5, ETV6, FAM204A, FCER2, FDXR, FFAR3, FLJ20712, FOXD3, FOXL1, FTCD, GABRQ, GADD45GIP1, GALR2, GDNF, GDPD2, GIPR, GJA9, GLP1R, GNB1L, GPR45, GPR63,
GPR75, GRIK5, H2AZ2, HAB1, HCG4, HES2, HGFAC, HGH1, HOXA4, HOXB5, HOXB6, HSD17B8, IER5, IL9R, INSL6, IRS4, JMJD4, JRK, KANK1, KCNA10, KCNMA1, KCTD3, KCTD5, KCTD7, KDM8,
KEAP1, KHDC4, KHNYN, KIAA0087, KIAA1654, KIT, KLF10, KLF15, KLF17P1, KLHL28, KLHL35, KMT2D, KRT19P2, L3MBTL1, LAS1L, LDAF1, LHB, LINC00260, LINS1, LOC441204, LOC729164, LOC80054, LRIT1, LY6G6E, MAGEA6,
MAPKAPK5-AS1, MC5R, MCF2, MED20, MEP1B, MIIP, MLNR, MOG, MRPS10, MSH4, MT1H, MTAP, MTHFR, MUL1, NBR2, NCAPH2, NKRF, NLE1, NMRK2, NOP14-AS1, NOX5, NPBWR2, NPR1, NR4A3, NRBF2,
NUCLEOLIN, OBI1, OPA1, OPN1SW, PACSIN3, PAICS, PAOX, PATZ1, PAX1, PAX3, PCDHA10, PCDHA5, PCDHB6, PCDHGA9, PCDHGC3, PDCD6, PDE9A, PEX16, PGAP1, PIKFYVE, PLAAT1, POLR3E, POLR3K, POU6F2, PRAMEF12,
PRIM2, PSG1, PSPN, PVT1, QTRT1, RAB33B, RAB3GAP1, RASAL2, RBBP9, RBM26, RBX1, RGS12, RNPS1, RP2, RRP12, RUFY3, SCAF11, SCN2B, SDK2, SEC14L3, SERPINB13, SFRP5, SIRT5, SLC44A1, SLC5A1,
SLC6A11, SLC6A7, SNX11, SORBS2, SOX1, SPAG11B, SPTBN5, SREK1IP1, SSX5, STEAP4, STK4, STON1, STRN3, TACR3, TAF4, TARBP1, TAS2R3, TBC1D30, TBX1, TEP1, THRA, THRB, TLL2, TMF1, TMPRSS6,
TNFAIP6, TNP2, TOX, TOX3, TPMT, TPRA1, TPSD1, TRAPPC11, TRIM24, TRIM46, TSC2, TSC22D4, TSSK1B, TTLL5, TTPAL, TUB, TXNRD3, USP13, VIPAS39, WDR43, WHR1, WNT2B, WRNIP1, XAB2, XYLB,
YY2, ZC3H7A, ZCCHC4, ZFP69B, ZIC4, ZNF154, ZNF200, ZNF205, ZNF221, ZNF224, ZNF280A, ZNF287, ZNF334, ZNF335, ZNF33B, ZNF35, ZNF440, ZNF442, ZNF45, ZNF460, ZNF500, ZNF688, ZNF8, ZSCAN32, ZXDC

Down-regulated or lower (300):
SNAPC2, TMEM144, CPA1, ITGAE, CWC25, LOC100507630, CYLC1, SEMA4G, CTPS2, RIT2, SCN1B, ERCC6L, RARB, FASLG, PHF1, MARCHF1, HGSNAT, PPP1R7, RAB2A, MC1R, PFKFB3, EIF2S1, KIR3DL3, DNAJB12, VPS33A,
POLG, WRN, CELSR3, GPR135, LGALS13, LIM2, RPL5, ALG13, PEG10, CNNM3, C2CD5, IGF1R, TBC1D22B, JPT2, TBC1D1, ACOT7, LIN28A, DDI2, HAND2-AS1, EHBP1L1, GPR22, HAUS5, ZBTB17, LUM, MAB21L1,
BTNL8, COG4, CRYZ, IFNAR2, KIAA0586, CSK, NUP160, VAMP4, TBCB, SLC18A1, SCRN1, PTP4A1, AGFG1, POFUT2, ACOT13, SMAD6, FOXE3, IQSEC2, TBC1D9, POMP, KIF2C, PPA2, MGC12488, TOMM22, ATP2C1,
DIAPH1, NSD3, GOSR1, GPBP1L1, WIPI2, CNPPD1, TGM2, NUDCD3, CTDP1, HCN2, DAPK2, TMEM80, GTF2F1, KIAA0513, MCPH1, CDKL2, MXD1, SLC19A2, RANBP17, AKR1C3, PSMD11, WDFY3, CCND3, ATP5PF, OTOF,
CXCL9, LFNG, NT5M, KCNH4, CASQ2, RNFT2, CSN1S1, DESI1, SEMA3A, TBX19, ISCA1, HOXB3, NPPA, NPTN, KIAA0232, EXOSC4, ASB8, ENG, POMC, AMZ2, CDK13, LILRB3, MCM9, TFG, RPL39,
NBAS, GSN, GRM4, YIPF5, ASNSD1, RALYL, POLDIP2, SMC1A, ERP44, SCGB2A1, SNX17, GABPA, CPED1, RAB6A, PRR16, ARHGEF16, FGF6, TSPAN4, FAM66D, OAZ2, SERINC1, INTS3, CHST8, P2RY10, NCLN,
TBX4, ITSN2, LARS2, HTR6, C14orf132, ZNF76, RPP30, DNAJB14, LRCH1, LDHAL6B, ADPRM, PHAF1, LOXL2, PBLD, TNPO2, MYO1D, CDC20, MVP, MTFR1, PEA15, DNAJB9, ADAM19, RPE65, GABRG3, SIM1,
ACP5, SLC34A1, AURKAIP1, SLC4A1, ZNF747, CPNE7, LINC01565, DGCR11, HLA-A, CATSPERB, ASIC3, LENEP, CRH, HBD, CMAHP, GOLPH3L, IST1, NKTR, CASKIN2, ACADVL, PGCKA1, FLJ21369, SOS1, FZD7, BTD,
GCAT, RGS14, SMCHD1, GCGR, NRF1, CFAP410, CD8B, PGK2, AKAP7, SLC13A4, AQP6, FSCN1, LOC100507164, ASIC2, KIFC1, LMCD1, PLK4, ZNF528, MFAP1, KCNQ1DN, ANXA7, DOLPP1, CDC25C, FA2H, SPTLC2,
BLTP2, UBA7, PHTF1, ATP9B, LSM1, ZFTA, QRICH1, MINAR1, CLCN5, APOL2, PRKAA2, OSM, FAM186A, KLHL25, PPME1, EPB41L2, KDELR3, DDX28, PACS2, ITIH5, HOXB9, NUS1P3, DDX3X, UBAP2L, KCNMB2,
CIZ1, LRP10, CDK11A, TMEM127, TSSC4, PER1, DRD1, SH2B2, MRM3, SPTBN4, DKC1, CYP4A22, CCT7, EEF1A2, ANP32E, CARS1, CA10, ZNF142, G6PC3, SMARCD2, SMPD3, PATJ, ATAD3A, TRAPPC12, RFK,
PAFAH1B2, CD58, OGDH, TBXAS1, HTR1D, TLR3, PHF8, GRIN2B, PPIC, CDR2L, LETM1, TMC7, COASY, ASAP1, ACAT2, CHRD, IDS, GNAI2, NHLH1, CSTF2T, RNF111, ETFB, SIL1, STX4, EED

Gene list: GPR141 knockdown 96h HA1E
